Artesunate_NCI-H596
Homo sapiens, Harmonizome dataset Tahoe Therapeutics Tahoe 100M Perturbation Atlas

Artesunate perturbation in NCI-H596 cell line (Tahoe Therapeutics)

Set type: drug perturbation
Association: gene-drug perturbation associations by differential expression of gene following drug perturbation
Measurement: gene expression by RNA-seq

Increased expression (100):
CD55, LAMA4, PDE4D, WWOX, PCBP2, SERPINE1, AKAP12, LIMCH1, EFNA5, SEMA3A, MYOF, DSPP, RPL3, ZFAND3, OGA, FAT1, NKD1, SLC2A13, ITCH, COL6A3, PITPNC1, HNRNPA2B1, ROBO2, ITGA2, HNRNPC,
PLOD2, ERO1A, PSD3, FLNB, MMAB, CTBP2, ELL2, PTPRK, SLMAP, COL5A2, PDLIM5, MYH9, PPP3CA, HDLBP, OGT, GRB10, YWHAZ, ANKRD11, RBM39, NFAT5, MYO10, ZC3HAV1, OXSR1, LIMS1, ESYT2,
APLP2, PLEKHA5, MYO1E, SLC7A11, ASPH, DDX17, KCNMA1, USP34, TTC17, PRKCA, EGFR, DST, SMAD3, SBF2, SPAG9, IGFBP3, VEGFA, LDHA, APBB2, UBE2E2, PPFIBP1, MYO1D, SPRED2, B2M, KLF5,
GPRC5A, IGF2BP2, ARHGAP32, PCDH9, SLC38A1, SQSTM1, PARD3, CANX, RAB1A, HDAC4, CTNNA1, YAP1, PLCB1, PKM, GDA, DOCK4, RAB7A, AGAP1, BPTF, CDH13, EZR, SVIL, RBFOX2, P4HA1, ABTB2

Decreased expression (100):
HSPA5, PTMA, EXT1, SGIP1, ZBTB20, RPL11, JMJD1C, CXCL8, RORA, TNKS, RPL35A, HSP90B1, SEMA3D, PRPF38B, RPL37, GAPDH, BIRC6, DNER, RPS8, ARRDC3, PCCA, FRMD5, REV3L, TXNRD1, XRN2,
SCD, STAT1, SNX9, PDIA3, RPS16, RNF213, LOC112694756, UBR5, VIM, ERBIN, GPC6, ATRX, H3-3B, EIF1, PHF3, BBX, TENT5A, FTL, ARID4B, ATP11A, RPS24, C1D, SUB1, GMDS, AKAP9,
DNAJC3, KHDRBS1, RPLP1, TPM4, MATR3, SMC3, TRIO, GOLGA4, FNDC3A, RAB2A, ARHGAP29, CHCHD2, WSB1, ZSWIM6, PUM2, WASF2, PRKG1, NAV2, VCL, CPEB4, RABGAP1, IMMP2L, MAML2, RPLP2, TUT7,
LMO7, NCOR1, MT2A, PGK1, HIF1A, ARHGEF12, UBE2K, SNTB1, RABGAP1L, PPP2R5C, ITGB1, YWHAE, HNRNPK, CCNI, ANKRD17, SMYD3, NF1, TAS2R14, ZNF292, SMG1, MED13L, SPG11, TAX1BP1, MYO5B, ACTN4
